CRCGN008_HEPG2_24H:O13
Homo sapiens, Harmonizome dataset Carcinogenome Chemical Perturbation Carcinogenicity Signatures

3'-methyl-4-dimethylaminoazobenzene 49.2 um perturbation at 24 h in HEPG2 (Carcinogenome)

Set type: small molecule perturbation
Association: gene-small molecule perturbation associations by differential expression of gene following small molecule perturbation
Measurement: gene expression by L1000 assay

Increased expression (329):
HERC6 CDPF1 TXNRD1 DNAJB2 INPP1 KLHL21 ABHD4 ABL1 PMAIP1 TUBB6 PRAF2 TRIB3 DDB2 CDC45 FOSL1 VAT1 TERT KEAP1 C2CD2 ANKRD10 STX1A KHDC4 DDIT4 RPS6KA1 MTHFD2
SKIC2 NISCH E2F2 MICALL1 CCP110 LCN2 CCL2 ABCB6 RAP1GAP BLCAP SQSTM1 TERF2IP PDCD11 PPARG TATDN2 TBP KDM5A CASC3 ADO YTHDF1 TENT5A PCK2 EZH2 LOC122526780 GADD45A
PLSCR3 NPIPB5 ZFP36 SOCS2 TWNK RSPH10B2 CCDC92 IER3 UBE2A TOMM34 RALGDS IP6K2 XPC IL4R STIMATE ZNF557 MAP7 DUSP14 CLBA1 PILRB NSUN3 GSTZ1 SLC75A1 PNKP NOL8
SESN1 DNTTIP2 ATG9A ZBTB35 DHDDS ZNF629 LSR AGAP4 WDR4 TSTD2 EIF4EBP1 NAXD IGHMBP2 GDI1 NOLC1 TBXA2R MCOLN1 ELAC2 RFNG HERC5 USP19 DCUN1D2 CGRRF1 TMEM43 CLPX
GSTM2 ASPHD1 KDM3A CDC25B FAM53C RRP12 KIF17 PPRC1 CDC34 OAS3 ZDHHC11B NSMF NUP58 TKTL1 HPSE USP8 ULK1 CPSF4 GPC1 SETD1A PLK3 TSPYL2 DNM1L PARP6 FASN
ZFPM1 TNFSF9 FBXW4 CEP76 ARHGEF2 HGS ATP6V1G1 MXD1 FDXR TWF2 ISG20 SRSF4 AEN FAM193A GARS1 ZNF410 AGTPBP1 CYCS RAB11FIP2 TOE1 PRR14 GIT1 TARS1 LTBR IFI44
MYH13 NUP85 ZNF556 ATG2A KLHL36 ECM1 LPAR2 C6orf89 TEX10 ZNF79 MAD2L1BP BRD9 RRAGA ABCF3 CNPY3 MMAB BAG3 TP53TG5 ECD PRKCD IARS1 EOGT HSPB7 IFI6 RNF103
ZNF768 RHOB CSNK1E OTUD3 SMPD4 CEBPZ MARCHF5 WFS1 FBXL12 SURF2 CDR2L ZNF282 KCTD17 UBE3C TOB1 NAPG CYP4F11 CDC37L1 YTHDC1 HSFX2 CCDC51 PPM1D SCAF8 WDR6 UNC13A
OAS2 RNF25 GTPBP2 IFI44L VAMP7 TBC1D3G NOP2 PLTP UPF3B TAF2 NCOA6 DHX58 TIMP1 CDIPT ATF3 TLE6 PTH2R PPIE MGRN1 YARS1 CDKN1B TTF1 DGKD PHKG2 FASTKD5
RSAD2 RAP1GAP2 MAFG TBC1D10B GFI1 POLG2 BTG3 PIGT CDK5R1 MBD1 ZNF593 DDX60 DDX43 BUD31 CDK5RAP1 HDAC7 STK11 CRYBB3 FXR2 ARHGEF5 EIF2B2 PRPF4 DNAH17 LGALS3BP ZNF451
EDC4 JMJD7 MVP RELB KDM5C RNMT CACNA2D2 EAPP SAMD9 SLC6A15 DUSP6 FOXK2 PELO TDRD12 RPS27L MICAL1 SLC25A22 TRAPPC14 BECN1 TRMO GAPVD1 MEF2D FHOD1 LOC128125814 SETD5
ZYX CCSER2 CH25H THSD1 TTC19 BRD8 DFFA ISG15 E2F1 F8 PTPN3 ATP13A1 CSP2 RABGEF1 USP36 PAGE1 XRCC3 EVPL POLL IPPK ABITRAM CSNK1G3 RPAP1 NCBP3 FAM3A
ALAS1 FOXO3 CAMTA2 CCDC86 GRK1 TRIOBP GAREM1 PPP4R1 PDGFA CCDC57 RBM6 CAMLG ASB6 TIGAR CTDP1 DXO RCBTB1 OGDH RBM10 RSRC2 CLASRP KCMF1 SPAG1 YBX3 DDX27
RGPD1 TENT2 ATAD3A OXCT2

Decreased expression (257):
CCNB1, PSRC1, PECR, CDC20, DERA, B4GAT1, PKIG, ZNF586, PLEKHJ1, USP6NL, IARS2, HMGCR, CCNB2, HAT1, OXA1L, MNAT1, RSU1, LDHD, HMGA2, TOP2A, PCNA, LAP3, HERPUD1, ALDH1A1, ZW10,
PCCB, RFC2, PLS1, PROS1, MSRA, ZMIZ1, HMGCS1, FDFT1, PLK1, PGM1, ALDOC, ITFG1, HIBCH, ANO10, TM9SF2, EPB41L2, ISOC1, HS2ST1, DENND2D, SOAT2, PCBD1, UBE2L6, PGAM4, ADAM10, NUP37,
RGS2, KLHDC2, PEG10, SLC25A13, ERO1A, AURKB, VPS28, LYRM4, ANAPC15, PGK1, PHKB, ACAA1, MAP2K5, MAP3K4, TRAPPC6A, KIF4A, BNIP3L, ECT2, KCNJ2, A1CF, NLRP2B, ASPM, DECR1, ID2, COMMD10,
DET1, DNAJC15, NIPSNAP1, LMNB1, HNMT, CEBPA, PDZD2, ETS1, BNIP3, CPQ, ERI3, PID1, DPYD, PTPRK, SLC37A4, SLIT2, LOC124907782, RHOBTB1, PRUNE1, CRELD2, EIF2B3, CPPED1, PLG, ECH1, CCNA2,
MRPL48, EDEM1, ELP4, WDR7, SELENOF, VAV3, CDK1, ADI1, MYLK, NUCB2, EIF2D, PSMG1, GLOD4, ITGB2, GPC5, ERBIN, KCTD12, CNN3, HYOU1, C2CD5, ILK, NCK1, HSPA8, GASK1B, RNASE4,
SLC30A10, DLGAP5, CPVL, GTF2A2, TCTN1, HSPE1, ATP5F1C, PBK, EFHD2, FCN1, HSD17B8, ABT1, DNAJC4, TMED7, APOE, APOM, PRMT1, MRTFB, CFHR2, FGA, FGL2, ANXA7, IFNGR2, SPA17, CA14,
MYL9, PLOD2, SPTBN2, SAMM50, IDI1, ANG, SLC2A6, IQGAP2, MRPS27, KCTD20, CSTPP1, MTFR1, ACTL6A, SDHB, AP3B1, RRP15, ESM1, FPGT, PPP1R7, NR2F6, PSMC3, HADH, UGP2, ECSIT, KDELR2,
ITIH2, PAK4, TRAPPC3, SCGB1D1, PARP1, SERPINA1, DARS2, POLR2I, CDCA3, CFI, ADCY7, ZNF91, DCPS, ERBB2, C5, MAPK13, HMGB2, KIF15, TFRC, AKR7A2, TMEM35A, ACO1, ASIC2, CHI3L2, CHEK2,
IGF2BP3, PCYOX1, POLE2, MDH2, RB1, SLC6A1, NUP93, CRIPTO3, LGALS8, GDI2, HSD11B2, LBR, NCAPD2, SLC35F2, CDK14, CCDC170, MEX3D, ACOX2, EDEM3, PDGFD, FGB, TNFSF18, COL1A2, MAP2K6, KNG1,
ATL2, FZD2, TMPO, ROBO1, FCGR3B, RAB15, ISOC2, NFKBIA, PKLR, LMAN1, MEFV, ASGR2, MAGT1, ZIC1, FGFR4, PPFIA4, ASGR1, DEK, SLC11A2, PRCP, CENPA, PDE4B, CTSB, HNRNPA2B1, IRF6,
GLCE, XRCC4, TEP1, EPHX2, TNS3, TRDMT1, RPIA
